# MGS912 Murine age72wk heart apoE deficient ranolazine treated 2mo v untreated GSE25767

Organism: Mus musculus
Source: Enrichr library SysMyo Muscle Gene Sets
Set type: genes differentially expressed in disease samples or models against controls
Resource: http://sys-myo.rhcloud.com/

Down-regulated or lower (275):
Egr1, Ifi27, Cat, Sult2a8, Hao1, Cdo1, Sult1d1, Cyp2c38, Mat1a, Arg1, Ttc39c, Pcbd1, Ttpa, Asgr1, Gpt2, Hamp, Vnn1, Anxa5, Gpd1, Prodh, Pctp, Serpina1b, Serp1, Fmo5, Itih3,
Gstm6, Urah, Haao, Glul, Cela1, Stard10, Cfd, Gstt1, Hmgcs2, Akr1c19, Hacl1, Cideb, Alb, Dap, Agxt2, Fmo1, Dusp6, Errfi1, Plac8, Scd1, MARC2, Upb1, Cyp3a25, Cidea, Acsm3,
S100a10, Adh1, Sgk2, Cyb5a, Cbr3, Mgst1, Fabp1, Ifi27l2a, Postn, Cyp2d10, Qdpr, Gamt, Blvrb, Gls2, Gclc, C8a, Gnmt, Nherf1, Wfdc21, Hebp1, Lgals3, Fasn, Keg1, Ccl8, Tmem45b,
Cox6a1, Serpinc1, Alas2, Reep6, Cyp2c70, Glyctk, Hsd3b7, Hp, Tmt1b, Apoc1, Acaa1b, Ugt2b36, B2m, Grhpr, Serpina1a, Spp2, Pnpo, Gbp3, Ugt2b1, Krt18, Apoc3, Hpgd, Tfpi2, Tdo2, Serpina1c,
Litaf, Abhd14b, Fgg, Gsta3, Cyp2a12, Plin2, Mup3, Tpmt, Leap2, Ddt, Usp18, 2010003K11Rik, Cyp2e1, Orm1, Phf11d, Gstm3, Asl, Tat, Slc25a47, Smlr1, Apoa2, Akr1c14, Cps1, Ddah1, Apoc2,
Dbi, Fam25a, Gchfr, Rcl1, Cebpa, Gpx1, Ces1f, Aldh3a2, Fbp1, Gstt2, Hsd17b4, Gstm1, Gstz1, Idh3b, AW112010, Dmgdh, Pam, Pah, Gsta2, Glyat, Mbl2, Pecr, Crot, Pnpla7, Glud1,
Idh1, Dpys, H2-Q10, Serpina12, Aldh9a1, Ccs, Apol7a, Slc25a15, Aldh1a7, Fah, Pygl, Ca3, Cth, Pzp2, Gch1, Dpyd, Ppa1, Decr2, Hmgcs1, C3, Hsd17b2, Cpb2, F9, Adh4, Serpina10,
Aldh1a1, Pck1, Dio1, Iqgap2, Agmat, Ttr, Akr1d1, Angptl3, Acaca, Bbox1, Baat, Prkar2b, Gstm4, Gys2, Rgn, Bhmt2, Tkt, Fos, Pcx, C9, Fggy, Sec14l2, Acat2, Bst2, Fgb,
Acox1, Acsm1, Id2, Tubb2a, Anks4b, Krt8, Aass, Ambp, Akr1c6, Gc, Cryz, Adipoq, Nrn1, Them7, Fabp2, Ugt2b5, Iigp1, Ifit1, Ttc36, Apoa5, Cd1d1, Ftcd, Kmo, Amacr, Cyp2c37,
Ucp1, Elovl3, Fam107b, Ugdh, Ehhadh, Akr1c12, Inmt, Rida, Cyp2c50, Acly, Csad, Apoa1, Hpx, Cyp3a11, Nipsnap1, Pon1, Tst, 2810459M11Rik, Slc27a2, Aadat, Chdh, Qprt, Ifitm3, Ahsg, Lgals9,
Itih4, Itih2, Rbp4, Ifih1, Apoh, Akr1c13, Saa1, Uox, Serpina3m, Olig1, Spp1, Thrsp, Bkgd, Khk, Sprr1a, Aldh8a1, Slc25a1, Sord, Otc, Acox2, Acot12, Mug1, Nr1h4, Hgd, Aldob

Study: GSE25767
